USP46
Homo sapiens, Harmonizome dataset CM4AI KOLF21J CRISPRi Gene Perturbation Atlas

ubiquitin specific peptidase 46. Modification of cellular proteins by ubiquitin is an essential regulatory mechanism controlled by the coordinated action of multiple ubiquitin-conjugating and deubiquitinating enzymes. USP46 belongs to a large family of cysteine proteases that function as deubiquitinating enzymes (Quesada et al., 2004 [PubMed 14715245]).[supplied by OMIM, Jun 2009] (NCBI Entrez Gene Database, 64854)

Set type: gene perturbation
Association: gene-gene perturbation associations by differential expression of gene A following perturbation of gene B
Measurement: gene expression by RNA-seq

Increased expression (221):
EQTN, GFAP, XCL1, FABP4, TNFSF18, GIMAP4, SUSD2, ADGB, ASMT, CXCL2, PTH2, GJB3, MAP3K7CL, OR5B12, IZUMO3, IL22RA1, CABP4, CYP2E1, SCGB3A1, TRIM15, MILR1, UBA7, MAGED4, OR5A1, G6PC2,
R3HDML, CD34, WNK4, IRX1, ASCL5, ASCL2, NLRP3, HOXB2, BTBD19, B3GNT6, PRDM13, GALR3, KLLN, RPEL1, CSNK2A3, ABCA6, GAD2, NPB, IL17A, LRRD1, TEX53, LTB4R2, RCVRN, SRGN, ABCC11,
NEURL3, PAPOLB, PIRT, DOK7, C15orf62, ROPN1L, OTOF, LOC124906010, SMIM45, EZHIP, ODAPH, GARIN1A, JAML, PLPP4, H2BC1, SELP, OR10AG1, PABPC1L2B, CLDN9, VIT, CCDC17, IFIT2, PTPRC, IL12RB1, COX7A1,
OR2A1, FAM3D, AMBP, AXDND1, RBM44, SAA4, FAM186B, SLC9A4, BHLHA9, C1orf162, SCRT1, MEOX1, CALCA, NRN1, SLC17A3, GJC2, COL17A1, PLA1A, OXGR1, KLK14, ROS1, DRD2, ALAS2, EGR2, LRRC36,
CHRNA1, EPHA10, NTSR1, ABHD1, EVI2A, KLK11, HSD17B13, SLC6A13, CYS1, TMEM204, ADAM2, WFDC8, DRC1, ERICH6B, CDHR5, SLC17A6, PCDHGA3, ALOXE3, KCNS1, CHI3L2, HCRT, TBC1D26, ITGB3, ART4, ANKRD2,
ABCD2, PCDHAC2, CD28, TMPPE, MOS, TMPRSS13, PADI6, NKX6-3, RIMBP2, TNS2, SHISA3, IL33, EFCAB12, CD27, TTC22, IZUMO1R, SPATA31G1, EPHA5, GFRAL, STMND1, PDCD1LG2, NUTM2D, CMPK2, POTEF, RAD51AP2,
PLA2G12B, APOL3, TMEM86A, DND1, LAMP5, LANCL3, CRTAC1, CCDC68, LSMEM2, GATB, CFAP95, PHRF1, TPM1, GKAP1, HADH, ZFP62, CACNA1B, CCDC144A, OAS3, SLC22A4, MEI1, SHISA7, SLC26A7, OR2H2, ANXA1,
TM6SF1, TACO1, DNAAF19, SPDYA, HRG, PCDHGA8, DNAH12, REEP6, HROB, CCDC157, CHST15, SMNDC1, MTFR1L, SAPCD1, LOC105378220, ZNF892, BACH1, FAM117B, NFAM1, PNMA8C, RAB3D, PNMA8A, CACNA2D1, ALG1, ATP6V1F,
SMAP2, MISO1, B3GALT4, ANXA6, PIN1, OXNAD1, NLGN4X, MRPS7, SFMBT2, STEAP3, CKS1B, TMEM147, MAN2C1, PHACTR2, LIPG, RIPOR3, POLR1C, EXOSC2, AKT1, TRIM36, ATG7

Decreased expression (132):
CCDC110, ZNF222, ISG20, TMEM278, SPDYE16, DEDD, ARL11, CCDC121, CCK, ARC, LOXL4, NPR3, CYSRT1, FGF4, NKD2, RSPH1, PNLDC1, ZMYND15, MYBPHL, CX3CL1, SLC5A2, TCFL5, MS4A12, TGM2, TGM1,
DCST2, DUSP15, RASSF10, TOMM20L, AIPL1, IZUMO4, PCDHB12, FERMT3, IRAG2, BGN, MMP28, HEPHL1, C10orf105, HTR3E, ARHGAP15, SMIM36, CRACDL, PKHD1L1, RAD21L1, IQCN, IRF8, CTSF, S100A13, VCAN, NR2E3,
GRID2, RBM23, DENND11, SDK2, ADSS1, C5, IKBKB, CIMAP3, PTPN13, LIN28B, CLVS2, TNXB, CAPN1, FKBP9, FN3K, DDX54, SLC29A1, UTP20, NBPF10, CDK20, DHRS4, CCDC14, GART, GPR162, OAF,
ZNF136, APOBEC3D, PXN, ACHE, PCDHGB7, PLEKHN1, MAP10, TCL1B, MRO, GOLGA6L10, SMG1, CCDC88C, BCAN, GLB1L2, DPH5, CHRNA5, ODAD3, MYT1L, SVBP, FGD3, OTX1, UGP2, CPEB2, TACC2, CSF1,
RNF207, TMEM102, CLC, AHNAK2, RRP9, RHOBTB3, SCPEP1, HAGH, SEPHS2, CHCHD5, ERGIC3, TRNP1, WDR70, NCOA7, TMEM39B, RBM10, ZC2HC1C, NOL8, PRKD1, WDCP, KIF5B, LRRC40, CCDC43, CCDC59, URI1,
TMEM161A, KCNQ3, SLITRK5, GEMIN8, THSD4, DHODH, STAU2
